Gene list: CDH1 OE human GSE32540 sample 2350
Species: Homo sapiens
Database: Enrichr library Gene Perturbations from GEO
Study: GSE32540
Set type: genes differentially expressed after knockdown, knockout, mutation or overexpression of the named gene
Resource: http://www.ncbi.nlm.nih.gov/geo/

Up-regulated or higher (333):
GABPB1-IT1, ZNF124, PARPBP, CDCA3, C2CD4A, LOC100134445, RAB13, SLC7A7, SPAG5, YME1L1, TMEM131L, PCSK9, MYH10, RNF182, LINC01560, ABCG2, PLAC8, CDK1, SLC44A3, GAB2, GPSM2, STK31, WWC3, PDGFC, IQGAP1,
RORA, PER3, DUSP13B, LOC100506918, PBX1, ERP27, SGO2, CTNNAL1, BTBD8, RAB11FIP4, WAC, NEBL, SORBS1, DBF4, ARHGAP19, P2RX4, ANKRD1, SIGLEC6, CPAP, HOXC10, TMEM98, APLP2, SLC19A2, NCAPD2, TSPAN2,
LOC100505712, IL18, IVNS1ABP, JAKMIP3, MSX1, TM2D3, PRC1, ALDOC, ZNF609, USP8, RASSF2, ZNF106, UTRN, PRSS23, ZNF74, TNFSF9, BCL11A, SLC40A1, GYG2, VCP, RPL13P5, TYRO3, KANK4, APCDD1, CDC25B,
TPM1, HCAR3, DNMT3B, PTK7, CEP170, ZNF850, LOC100288911, BNIP2, SLC25A1, LOC100506828, ECI2, DOCK8, HSPA2, ERMP1, MAML2, PTGR2, UBE2R2, LIMCH1, COX20, MARCKSL1, ZNF165, ZC3H6, TNFSF4, FKBP14, HMGCR,
AQP11, CYP3A5, SBK1, SQLE, MEIS2, FN1, WFDC21P, SEPTIN6, TTK, COCH, EGR2, SMARCA1, ID1, TMEFF1, NUPR1, APOBEC3C, NTS, CENPE, GAS2L3, LOC100509683, MALAT1, HACD3, MAP3K8, GNE, ABHD17C,
ANK3, CTH, HCG11, GMCL2, TFPI2, ACE2, SNAP23, LGALS3BP, MAGEA3, BUB1B, LOC100510175, MEOX1, BAMBI, DHCR24, SERPINF1, SGK2, PI4KA, AKAP12, DIAPH2, ARHGAP21, CENPA, ABCC2, UGCG, WLS, ZNF652,
XAGE2, BMP4, SH3BP5, GDPD1, INSIG1, ADD3, B4GALT6, SDHAF4, APOBEC3G, OIP5, SINHCAF, ZNF25, SPC25, SORL1, CTSH, PSRC1, EEIG2, PGGHG, MATN2, EDNRB, SMC3, PANK1, GLCE, IRS1, HASPIN,
CDKN2C, ARHGAP12, CHKA, MTFMT, CCN2, CCNG2, RSF1, IFITM1, NUCKS1, IDH2, PHACTR2, CAB39L, JAG1, SCAPER, PTENP1, BTN3A2, LINC00592, AK4, MKI67, PNRC2, FREM2, STXBP6, RTN4R, LOC100506948, HSPA4L,
ARHGAP11A, MND1, LOC100288693, MINAR1, LOXL4, MTARC1, HCLS1, ACER3, GSTM3, ANP32E, USP28, SPP1, NPC2, GXYLT2, FAM169A, CCNG1, CLTRN, TGFBR3, ZBTB44, CLEC7A, PCLAF, DLGAP5, LINGO1, INSR, ID2,
CNN3, ATP1B1, GOLGA6L5P, RSRP1, CNGA1, SGPP1, AMN1, RYBP, GPR137C, TMT1A, EDAR, PTTG3P, ANKRD36, KIF20A, PCDH7, KIF23, ADAM10, CMTM8, APOLD1, MELK, COL12A1, CEP57, RHOBTB3, PTTG1, LCA5,
RAD21, LPCAT1, ID4, PRODH, MARCHF1, F2R, GLYR1, LOC729970, PAQR8, DNAJA4, MAP3K5, YPEL1, LRG1, CYRIA, OIP5-AS1, GPAM, NR1D2, IQGAP2, ACBD5, CDKN1C, TPK1, TOP1, RUBCNL, RTN4RL1, DIPK1A,
OPN3, SOWAHA, ARG2, SVIL, SLC2A12, LINC01003, CPVL, FMN2, PIP4P2, ASPM, PPARG, ACSM3, AKR1C3, ENC1, UST, DEPDC1B, CUL4B, PIGB, UBE2E2, C15orf61, SLC4A7, FERMT2, BBS4, NUSAP1, FUT4,
MSMO1, MASTL, FOLR1, FLJ36848, BMP7, DENND5B, SEMA4B, KNL1, ID2B, ARRDC3, ARHGAP18, LRP4, RUMY4, ICAM4, MSX2, TRERF1, PIMREG, SPATA17, MPP7, S100A4, HYCC2, NEK2, HSPA1A, TIPE1, LAMB1,
STC2, KNSTRN, FAM171A1, RASA4, WEE1, ARHGEF39, CYP1B1, PGM2L1

Down-regulated or lower (266):
PHF2P1, MIR22HG, NT5E, LOC100507025, ERI1, LAP3, IFI27, GFM1, KRT80, FAM229B, GINS3, LSR, ANO1, FXYD3, ADPRH, CLDN1, LRP12, DKFZP586B0319, S100A9, LOC100505729, TMEM185B, CXCL8, CLIP4, GLRX, LINC01133,
NIPSNAP3A, FOXQ1, LOC100505946, LONRF3, INHBB, SAG, CMPK2, H2BC12L, CST6, H2BC10, CYP2J2, IFT57, ITGA2, IFI16, SLPI, AOPEP, LOC100130476, SPRR3, RRS1, UGT8, KLK10, TNFAIP3, NIT2, H2BC8, SH3BGRL3,
ODC1, FXYD5, EIF5A2, CSTA, LOC100131015, TBC1D8B, EXOSC5, SLAIN1, OSBPL6, MROH6, PSTPIP2, ENPP5, PHLDB2, SMKR1, TIPARP, TSPAN1, MINDY3, INHBA, RADX, EBNA1BP2, RABL3, KRTAP2-3, EPHX4, IL18R1, HLA-DRB5,
PLAG1, FABP5, GPR87, KRT23, NAA50, CSRP2, OAS2, FAS, LOC101927196, CYFIP2, PYGL, GJB5, CLGN, LIPG, PGCKA1, UBXN8, ADGRF4, MICAL2, BAIAP2L2, LIF, ARRDC4, POGLUT1, PLCXD2, RPL23AP82, SGK1,
ABLIM3, DNLZ, PTPRM, LOC100506676, HLA-B, NIBAN1, F8, BTC, IFI44L, GDAP1, STEAP1, VPS37A, R3HCC1, EPHX2, LOC153577, IFTAP, PFKFB3, NLRP2, CHCHD7, IFT70A, DDX19B, TTC29, SNHG15, RSAD2, CDC42EP1,
SQOR, KRT81, SESTD1, AREG, CTSD, H2AC6, RRAGB, DHRS7B, TUBA4A, LCN2, CD163L1, DLG1-AS1, ANXA8, NAT1, AMY1A, KCTD12, PDE2A, SERPINI1, H2AC8, COXFA4L3, LOC284023, UCHL3, SEC22A, MARCHF4, FOSL1,
MRPL15, RXYLT1, PCDHB14, ZNF485, XK, PTGS2, ISG15, NIP7, UTP4, COL4A5, FRMD6, MICALL1, LOC100506979, CRCT1, MSLN, IFI44, H2BC5, LOC100507039, IL32, SNORD104, ETS1, PAK1IP1, GPRC5A, GPR160, NET1,
CFAP263, KRT13, LOC100131053, C19orf33, PALS2, TMEM45A, IL1A, MSRA, SLC25A46, NALF1, PRMT6, LOC100506295, MRPL1, DCP1B, YTHDF3, LINC00328, MICOS13, LMO2, ZNF185, CCDC9B, ENPP4, PARM1, NECTIN3, USP6NL, TNFRSF10D,
COMMD1, KISS1, H2AC11, ZBED2, TIMP4, TNFSF10, LARP6, RRP15, H2BC4, GRHL3, LYPD6B, MAB21L4, PMEPA1, INPP4B, MGLL, H3C10, DOK7, GJB6, LOC100996579, TRMT6, RNF128, H2AC7, CNOT7, RNASE7, KLK6,
IL1R2, TRMT10C, FAM13B, DUSP4, RIMKLB, FAM174A, SERPINB2, NMU, METTL1, PLA2G4A, ATP6V1B2, SMIM30, PSCA, TMEM44-AS1, ZDHHC2, CHAC2, GAD1, EIF4EBP1, H2AC19, FAR2P2, KLK5, TC2N, MAK16, LOC100506076, LAMB3,
MFSD1, ATP11C, ORMDL2, SAMD9, TAPBPL, PHLDA1, PLAUR, CCNE2, WRN, LOC257396, GJB3, ABCC5, H2BC12, RLIG1, SLC39A4, SLC7A6
